Organism: Mus musculus
Source: Enrichr library HDSigDB Mouse 2021
Set type: gene signatures collected for Huntington's disease research
Resource: https://www.hdinhd.org/

Genes (266):
Fam221a, Plcb4, Prima1, Grk3, Lpcat4, Arhgef18, Fam181a, Usp7, Nrxn1, St6galnac3, Cdh13, Spink2, Igf2, Ppp2r5a, Eftud2, Ccdc40, Fank1, Daw1, Tspan18, Lrrc17, Nqo1, Rassf8, Acsbg1, Tpcn2, Hmgn1,
Mir483, Ighe, Tns1, Soat2, Cdkn1a, Trpv4, Mia3, Creb3l2, Tfam, Kdm4b, Il18rap, Muc6, Parp4, Atg7, Oas3, Arsb, Sez6l2, Ank1, Mtpap, Vsig10l, Tspear, Kcnh1, Clstn1, Smcp, Ripor3,
Olfm1, Mir598, Cldn4, Axl, Kctd13, Slc12a9, Ftcd, Bpifb4, Celf5, Otop2, Veph1, Vwa3a, Haao, Gaa, Muc2, Fam184a, Kcnk9, Psmd3, Dffa, Slc30a10, Jarid2, Adam9, Mir3085, Cpxm2, Cdk15,
Osbpl10, Kcns2, Krt16, Dtd1, Higd1b, Pla2g12b, Tnnt2, Slc10a2, Abcc4, Gpr179, Tnfrsf8, Lgals6, Cald1, Entpd7, Zbtb46, Dars2, Ankfy1, Actrt2, Phldb2, Nckap5, Cda, Hivep3, Col13a1, Dmrt2, Ino80c,
Catsper1, Nhej1, Espn, Cpa6, Slc22a8, Dhcr7, Phlpp1, St6galnac1, Ssh1, Tspan10, Sult4a1, Tnnt3, Foxi3, Cd19, Mmp20, Ly6d, Grm4, Ppp3ca, Srgap3, Hk1, Rims3, Mreg, Gas7, Atg2a, Dnah10,
Carmil1, Afap1, Sun2, Hoxd4, Tmc6, Adamts2, Ptprn, Ifngr2, Wdfy4, Shc2, Megf6, Atp2c2, Gpr26, Fxyd6, Itga3, Slc26a5, Hs6st1, Col23a1, Begain, Dhx32, Gmfg, Itln1, Tfeb, Krt86, Lrrfip1,
Klhdc8a, Ccdc150, Ceacam18, Ccdc27, Smyd1, Cobl, Mad2l2, Gck, Xaf1, Zdhhc21, Mark4, Klhl40, Sec14l3, Prkag3, Daam2, Npnt, Rgr, Arhgap22, Trav15-1-dv6-1, Muc4, Ighg1, Lsp1, Hmcn2, Tdrp, Ifit3,
Fgf3, Pou2f2, Cldn17, Fcgbpl1, Lgi4, Etfb, Cdc23, Tbc1d8, Hsd17b13, St7, Cdk14, Myh14, Erich4, Gmnc, Cpne5, Mybpc2, C2cd4c, Psapl1, Emilin2, Hp, Tmem74b, Atp2c1, Krt78, Rgs3, Tmem219,
Dlec1, Casz1, Trib2, Camk2b, Ankrd66, Vav2, Phactr1, Tmem120b, Shank1, Pax5, Adam23, Ccdc141, Igsf8, Ttc39a, Rhou, Mfge8, Ugt1a1, Irag1, Prss37, Cspp1, Nr5a2, Baiap2l2, Itgax, Spaar, Scarb1,
Sohlh2, Efna2, Mroh1, Cyp11b2, Acr, Lss, Tap2, Slc44a5, Pcnt, Itgb6, Polr2a, Sult2b1, Myom2, Abcg2, Crispld2, Slc6a12, Man2b2, Piwil4, Srrm4, Cox19, Mlxipl, Sugp2, Wfdc8, Ndfip2, Gstt1,
Pak5, Pbx4, Proc, Crygn, Pou1f1, Mier2, Homer3, Zdhhc11, Spic, Nploc4, Lmntd1, Vps35l, Miox, Ift22, Fgf4, Angpt4

Gene set: Genes With A Decrease Of EZH2 Binding In Their Promoter Regions In Corpus Callosum Of BN Vs WT Mice PMID31015293
Study: PMID:31015293
